Organism: Homo sapiens
Source: Enrichr library LINCS L1000 Chem Pert
Set type: genes differentially expressed after treatment with a drug or compound
Resource: https://clue.io/

Up-regulated or higher (12):
AMZ2, ARPC2, CASKIN2, CCDC144A, CEP164, DSN1, EED, HACD3, LAGE3, ODR4, PPP1R13B, ZC2HC1C

Down-regulated or lower (36):
- RREB1 (ras responsive element binding protein 1)
- ZP2 (zona pellucida glycoprotein 2)
- WSB2 (WD repeat and SOCS box containing 2)
- CYP51A1 (cytochrome P450 family 51 subfamily A member 1)
- PKLR (pyruvate kinase L/R)
- CCDC25 (coiled-coil domain containing 25)
- BRCA2 (BRCA2 DNA repair associated)
- REEP4 (receptor accessory protein 4)
- RPA1 (replication protein A1)
- EPOR (erythropoietin receptor)
- ZNF839 (zinc finger protein 839)
- ZNRF4 (zinc and ring finger 4)
- BTD (biotinidase)
- LYRM1 (LYR motif containing 1)
- TRAPPC6A (trafficking protein particle complex subunit 6A)
- IL6ST (interleukin 6 cytokine family signal transducer)
- DMWD (DM1 locus, WD repeat containing)
- AGPAT1 (1-acylglycerol-3-phosphate O-acyltransferase 1)
- ZZEF1 (zinc finger ZZ-type and EF-hand domain containing 1)
- WNT7A (Wnt family member 7A)
- CAPG (capping actin protein, gelsolin like)
- AGL (amylo-alpha-1,6-glucosidase and 4-alpha-glucanotransferase)
- ZYX (zyxin)
- ACTG1 (actin gamma 1)
- EDA2R (ectodysplasin A2 receptor)
- ZSCAN12 (zinc finger and SCAN domain containing 12)
- DTX2 (deltex E3 ubiquitin ligase 2)
- FFAR2 (free fatty acid receptor 2)
- DLEC1 (DLEC1 cilia and flagella associated protein)
- ZSCAN16 (zinc finger and SCAN domain containing 16)
- RGS5 (regulator of G protein signaling 5)
- BIRC3 (baculoviral IAP repeat containing 3)
- ADK (adenosine kinase)
- APOC4 (apolipoprotein C4)
- PROS1 (protein S)
- NPEPL1 (aminopeptidase like 1)

Set: CPC014 VCAP 24H-ei-231-10.0
